Set: CPC006 RMUGS 6H-abt-751-10.0
Species: Homo sapiens
Database: Enrichr library LINCS L1000 Chem Pert
Set type: genes differentially expressed after treatment with a drug or compound
Resource: https://clue.io/

Up-regulated or higher (48):
ACSF2 EPB41L1 HSPA8 HAX1 KAT7 CASP1 ESS2 RARB GHRHR S100A13 TNFRSF4 BLK LAGE3 ADCK2 TAF7L PMPCA NTRK2 BTC ATP6V0C PEX5 LAPTM4B PRKAR1B CFLAR PNLIPRP2 CCL5
PLEKHH3 ARHGAP28 AP3S2 ST3GAL6 CD69 NPAS2 MELK DOCK5 ITGB3 ARHGAP25 UBQLN2 EHMT1 ASPH NR2F6 PMP22 ALDH6A1 CPS1 EPS8 NPBWR2 PRY BBX BRD7 CENPS

Down-regulated or lower (46):
AGK, ATP2B3, ATP6V0E1, BECN1, CCKAR, CCNC, CHML, CPNE6, CRBN, DBI, DDX4, DICER1, DYNC1LI2, EDA2R, ENDOU, FKRP, FOXD3, GPR137, HBS1L, HMBS, IFNGR1, IFT122, ITGA5, JAG2, KCNK15,
KDM4A, MPZL1, NPEPL1, NPHP4, NQO2, NRF1, PGAM1, PHKA1, PKLR, PMEPA1, PTPRC, RABEPK, REEP4, RELB, RGS5, RPS6KB1, SLC25A13, SOX11, TJAP1, USP15, ZNF148
